# 3hr haloperidol

Organism: Rattus norvegicus
Source: Enrichr library TG GATES 2020
Set type: genes differentially expressed in rat or human cells and tissues after a compound
Resource: https://toxico.nibiohn.go.jp/english/

Genes (222):
Abhd15, Acvr1, Adipor2, Agl, Ahctf1, Aimp1, Akr1c12, Por, Arl11, Arl4a, Tat, Atp1b1, Atxn1l, Avpr1a, B4galnt1, BCL2A1A, Bcl2l11, Bcl3, Btg2, Card10, Cav2, Ccdc127, Ccdc6, Cdca8, Cdkn1a,
Cebpb, Cebpz, Chd7, Cish, Cldn10, Cldn25, Coq10b, Crem, Csnk1d, Ctdspl, Cyp17a1, Dcaf13, Ddx17, Dipk1c, Dipk2a, Dnm1, Edem1, Enc1, Epha2, Ethe1, Exph5, Fahd1, Fam222a, Fastkd5, Fbxo5,
Fgfr3, Flcn, Foxa2, Foxa3, Foxo1, Fubp1, G0s2, Gadd45b, Gas5, Gbgt1, Gja4, Golph3l, Got1, Grb7, Gstt3, Gucy1b2, Hacl1, Hdac2, Hectd1, Herpud1, Hes1, Hnrnpu, Igll2, Il1r1, Il6r,
Il6st, Inhba, Insig1, Irgm2, Isg20, Itga6, Itsn1, Ivns1abp, Jun, Kcnj8, Kif20a, Kif21a, Klf11, Klf15, Klf3, Klhl25, Lin7a, LOC100912031, LOC102549203, LOC102553917, LOC102555400, LOC685590, Lpar6, Lrg1, Ltc4s,
Lum, Mab21l3, Mapk14, Mbp, Mcm10, Med7, Meis2, Mfsd2a, Mgp, Mknk2, Mt2, Mtmr7, Mtss1, Myo1b, Myorg, N4bp2l1, Naa15, Nat8f4, Ncoa5, Nfe2l2, Nlk, Nop58, Nr1i2, Nr3c1, Nrep,
Nufip2, Nup98, Nupr1, Onecut1, Onecut2, Pald1, Parp9, Per1, Phlda3, Pigu, Pim3, Pkdcc, Pla2g12a, Pla2g4a, Plcxd2, Plekha6, Plk2, Pnn, Poglut3, Polg2, Ppara, Ppargc1b, Ppcs, Ppp1r12a, Pptc7,
Prelid2, Prkab1, Proser2, Prpf39, Ptpdc1, Ptpn21, Pxmp4, Rab30, Rapgef5, Raph1, Rasgef1b, Rbis, Rbm39, Rbpj, Rcan1, RGD1559600, Rgs3, Ripk4, Rnf144b, Rrs1, Rtp3, S1pr1, Sdc4, Sds, Sema6b,
Sesn2, Sgsm2, Shkbp1, Slc16a10, Slc1a4, Slc20a2, Slc25a15, Slc25a29, Slc25a32, Slc25a33, Slc41a3, Slc4a1, Slc6a9, Sltm, Smlr1, Socs2, Spring1, Srrm2, Srsf4, Stat3, Stbd1, Sv2b, Synpo, Tasor, Tatdn3,
Tbc1d14, Tcf7l2, Tdo2, Tent5c, Tfrc, Tmem144, Tmem86a, Tnrc18, Tp53i13, Tpst2, Trim36, Tsc22d3, Tstd3, Ube2g2, Ubn1, Usp2, Uspl1, Vasn, Vps37b, Xbp1, Zfp189, Zfp354a
